Gene set: CPC016 HT29 6H-vorinostat-10.0
Species: Homo sapiens
Database: Enrichr library LINCS L1000 Chem Pert
Set type: genes differentially expressed after treatment with a drug or compound
Resource: https://clue.io/

Up-regulated or higher (132):
ABR, ACADL, ADH5, AKAP1, AKAP10, AKR1C3, ALAS1, ALDH18A1, ALDH1B1, ALDH7A1, ALOXE3, AMT, AMZ2, AOC3, APAF1, APBA1, APMAP, APOC4, APOE, ARHGAP28, ARL4C, ARPP19, ASCC3, ASS1, ATAD2,
ATF5, AURKB, BAP1, BAX, BEST2, C11orf71, C1orf35, C1QL1, CA12, CA5BP1, CACNA1D, CACYBP, CALCRL, CALM1, CAPN9, CASQ2, CAT, CCDC144A, CCDC59, CCHCR1, CCKBR, CCNA1, CCNA2, CD33, CD3E,
CD8B, CDC16, CDKN2A, CELSR3, CEP68, CLCN7, CLEC4A, CLU, CMA1, CNNM3, COCH, COL18A1, CPN2, CPNE6, CRISP1, CTSS, CXCL3, DCLK1, DDX52, DHRS12, DMTN, DNAH3, DNASE1L3, DRD1, DSG2,
DST, EDEM3, EMG1, ENSA, ETV2, FAM182B, FBXL14, FBXO24, FGF18, FOSL2, FOXO4, FSHB, FYN, FZD7, GADD45A, GALC, GHR, GNAI2, GNAI3, GNAQ, GRM1, GTF2H3, HERC6, HLA-DRA, HSPH1,
IGFBP1, IKBKB, ISOC1, ITGA10, KIT, KLHL35, KYAT3, LAMA3, MIA2, MLF1, MPIG6B, MZF1, NOTCH1, OTUB1, PAGR1, PKP3, PLS1, PRCP, PROS1, RELB, REX1BD, SLC35F6, SMARCA4, STK10, TAF9B,
TEDC2, TEF, TMEM230, TRIM2, VWA7, ZC3H7B, ZNF451

Down-regulated or lower (69):
AASDHPPT, AGER, AKR1C1, ALX3, ARID5B, ASGR1, BAHCC1, BBIP1, BEX4, CACNA1I, CD6, CDC42EP2, CLDN7, COX5B, CROCC, CUL9, CYP2A7P1, DAXX, DDAH2, DDX28, DIP2C, DMAC2L, DPP6, EML3, EVI2B,
EXOSC4, FAM149B1, FEV, FGA, FKBP1A, FOXF1, FXYD6, FXYD7, GDI2, GM2A, HFE, HIF1AN, HS6ST1, IDH2, IFNA2, IL16, JMJD6, KCNA6, KCND3, KRT4, LILRB3, LPGAT1, MAP2K3, METRN, MNAT1,
MPP3, NIPSNAP1, NOS3, NQO2, NRAS, NUSAP1, OR7C1, OXCT1, PCM1, PLCB3, PRR15L, RFX5, SGF29, SH3BP5, SMNDC1, STAT5B, TUBB6, USP14, VCAN
